Organism: Homo sapiens
Source: Harmonizome dataset LINCS L1000 CMAP CRISPR Knockout Consensus Signatures
Set type: gene perturbation
Association: gene-gene associations by differential expression of gene A following perturbation of gene B
Measurement: gene expression by L1000 assay

Increased expression (250):
STK10, TSPYL5, XIC, NIBAN1, BAG2, SPINK1, AP1S2, IL13RA2, EGR1, SFRP4, AKR1C2, TXNDC9, MARCKS, CXCL13, SERPINB2, IL6ST, HDGFL3, CCL20, ANKRD10, SNX7, DDIT3, DKK1, TLK2, GLS, AKR1B10,
CYP1B1, RNPS1, AIM2, CTH, GOLM1, CLGN, KDM6A, CREB1, HTR2B, DAPK1, MFAP4, MBL2, KIN, GATA6, MDM2, ALDH1A3, SNAPC1, CTNNAL1, KMT5B, MYC, POPDC3, STK26, SENP6, MYO1B, ALDH1A1,
GULP1, ITPR1, SLC16A1, ITGAM, HOXB6, CALCA, MFAP5, NRBF2, ANKRD12, MCOLN1, AKR1C1, BNIP2, FRS2, ADGRL2, KCTD12, NNT, CXCL1, SGPP1, CLPX, RIPOR2, WASL, CCL13, GEM, ENPP2, TSPAN8,
AKR1B1, CLEC2B, SNAI2, MARCHF7, CHAC1, SMPDL3A, FUT8, ADH1B, ANXA3, ABHD3, SPTAN1, TFPI2, ZFAND5, SULT1C2, F13A1, CHORDC1, RAB32, TSLIG2, MEIS2, HERPUD1, IFI27, BCHE, PMAIP1, KPNA4, CPD,
NELL1, CSNK1A1, C21orf91, ANK2, SLC19A2, DCBLD2, PGC, NOTCH2NLA, JMJD1C, WASHC4, CITED2, TGFBR2, CEP170, AFF4, TARS1, SMC1A, FOXO1, NBPF10, SLC22A3, PLN, SCG5, TWIST1, DLG1, S100A2, ARID4B,
CDC40, RAD23B, PTGIS, UCHL1, HPGD, DPYD, DUSP1, CAV1, NCK1, NFIL3, GASK1B, PLOD2, BAD, GNG11, ME2, DMXL2, RECQL, TAC1, MED21, DCLK1, TCN1, TRIB3, CCNA2, FGF7, MAPK6,
TDO2, ISL1, CEBPG, PANX1, NAV3, ASNS, ZEB2, MMP2, RNF111, HSPA1A, BMAL2, ADRB2, GFPT2, GBA1LP, AKAP12, ITGBL1, GPR88, SMAD5, ATP6V1G1, SCAF8, SMAD4, ALDH1A2, MLLT11, YTHDF2, H2BC12,
TBC1D9, PHACTR2, KRT14, ADAM10, RC3H2, RSL24D1, DDX3X, SLIT2, GPNMB, KPNB1, RNF6, CBLL1, IFRD1, FGFBP1, KLF9, LGALS3BP, CGRRF1, CTSZ, IL1R2, KLHL24, RP2, HCFC2, SLC38A6, RIT1, KLF2,
PTPN12, SS18, SRSF1, MGAT2, IMPA1, PAWR, CXCL5, CEACAM6, ARHGEF2, MYO5A, GSAP, DNAJC10, SETBP1, HIPK3, ATF7IP, EIF2AK3, TRAPPC8, PIAS1, RSRC2, INTS6, TSC22D2, ACSL1, FBN1, ZNF654, TPST1,
FNDC3A, SLC38A2, MPDZ, FOSL1, SCARB2, DPT, TASOR2, TNFAIP8, HNMT, GNAI1, GNA13, RBM23, CHM, ZNF91, ANKRD17, CCL14, ATP6V1C1, WFDC2, TMOD3, SNX16, GSTA1, RFX7, CDK13, GIT2, H2BC5

Decreased expression (250):
S100A8, RPS4Y1, GRB7, FGFR3, SERPINA1, LRP4, MT1F, MT1H, SRGN, KDM5D, NEBL, PADI2, RAB25, MT1G, KAZN, CLU, TMT1A, ALDH5A1, IFITM1, MT1HL1, NTRK2, SCNN1A, S100A9, PLK1, SCGB2A1,
HOPX, CD9, PDGFRA, PUF60, CAMK2N1, BAMBI, LY75, BHLHE41, FASN, EIF1AY, EEF1A2, KRT8, ITM2C, IDH2, CHI3L1, KRT23, PROM1, TNNT1, MT1X, ID4, AQP1, AKR7A2, ZNF185, CRIP1, DDAH2,
MT1E, ADD3, BBOX1, ID1, VTCN1, CELSR2, SERPINB9, F3, PDE4B, CXADR, PCCB, HEY1, CHKB, SIRT3, GREM1, CLEC11A, CYBA, EFHD1, SQOR, SH3YL1, LY6E, ANOS1, SDC1, CSGALNACT1, LMO2,
SCGB2A2, EPCAM, MAP7, RARRES1, MSLN, WNT5A, NNMT, MT2A, NPTXR, WFDC1, GRAMD1C, GJA1, FABP1, HSD17B8, MARCKSL1, SEMA5A, PLPBP, EIF5A, TRIM29, SCRIB, CDH1, TADA2A, DCXR, SCGB1D2, KCNJ16,
CLDN7, LMO3, TAL1, ETHE1, SPARC, MAP3K5, LAMA5, PBX1, COBL, ID3, ACTA2, TBX3, KRT19, PDE9A, SLC39A4, FCGBP, SLC1A1, CLIC3, DNPH1, GPA33, PNMA8A, EPS8L2, CDKN2C, H1-10, TAPBP,
DHRS11, SPINT1, ADGRG1, ELF3, SPOCK2, RNH1, DAXX, CX3CL1, KRT15, RGCC, DLK1, KRT7, MUC16, PCCA, CRIP2, DPEP1, SLC27A2, XPO7, LEFTY1, ISYNA1, IL17RB, NCAN, NHERF1, BLNK, LXN,
SELENBP1, BGN, EPS8L1, DDR2, CA2, ABLIM1, A2M, NUDT4, PF4, TBXA2R, ASH2L, ACAT2, NQO2, PCGF2, FARP1, S100A7, ARID4A, ERLIN2, PSMB9, SLC24A3, PKIG, BBLN, WFS1, GMDS, C3,
LGMN, EHD3, MUC2, ACSF2, IMPDH2, KCNN4, COL9A3, PAMR1, LRRN3, KRT18, BMP7, BCL7C, LDLRAD4, HMGA1, PTN, PDGFA, INAVA, FGF1, VSNL1, PLP2, SHC1, SLC25A37, NUP85, CEACAM7, SNCA,
ATP5MC1, PGAP3, FZD10, EFNA1, NPDC1, LGALS1, TRAPPC6A, MSMO1, GLDC, SMARCD2, TAP1, LAGE3, AGT, GPC1, CLDN3, CSPG5, CDKN1B, PODXL, ALDH4A1, SIGIRR, HEPH, ABHD11, MBOAT7, MELK, TST,
GRIA1, SSPN, KRT20, VDAC1, NME4, ARNT2, RAB40B, TECR, LCN2, LYZ, SPINT2, TFF1, VCAN, ADIRF, FANCG, CBR4, CLCA4, MTMR11, MAN1C1, CLC, ETFB, BCL11A, SLC6A14, RPS6KA1, RIPK4

Set: PRKRA
protein kinase, interferon-inducible double stranded RNA dependent activator. This gene encodes a protein kinase activated by double-stranded RNA which mediates the effects of interferon in response to viral infection. Mutations in this gene have been associated with dystonia. Alternative splicing results in multiple transcript variants. [provided by RefSeq, Nov 2008] (NCBI Entrez Gene Database, 8575)
Link: https://ncbi.nlm.nih.gov/gene/8575
